Organism: Homo sapiens
Source: Enrichr library LINCS L1000 Chem Pert
Set type: genes differentially expressed after treatment with a drug or compound
Resource: https://clue.io/

Up-regulated or higher (26):
- ALOX5AP (arachidonate 5-lipoxygenase activating protein)
- ARHGEF17 (Rho guanine nucleotide exchange factor 17)
- ASRGL1 (asparaginase and isoaspartyl peptidase 1)
- C2CD5 (C2 calcium dependent domain containing 5)
- CCR9 (C-C motif chemokine receptor 9)
- CDC14B (cell division cycle 14B)
- CDHR1 (cadherin related family member 1)
- COL8A2 (collagen type VIII alpha 2 chain)
- EIF1AX (eukaryotic translation initiation factor 1A X-linked)
- ENDOU (endonuclease, poly(U) specific)
- EPHA3 (EPH receptor A3)
- ERLIN1 (ER lipid raft associated 1)
- FAM149B1 (family with sequence similarity 149 member B1)
- HSD17B11 (hydroxysteroid 17-beta dehydrogenase 11)
- IDUA (alpha-L-iduronidase)
- IGHM (immunoglobulin heavy constant mu)
- INVS (inversin)
- ITGA8 (integrin subunit alpha 8)
- JUN (Jun proto-oncogene, AP-1 transcription factor subunit)
- KAZALD1 (Kazal type serine peptidase inhibitor domain 1)
- MVB12B (multivesicular body subunit 12B)
- PLEKHH3 (pleckstrin homology, MyTH4 and FERM domain containing H3)
- PPARG (peroxisome proliferator activated receptor gamma)
- SH3BP5 (SH3 domain binding protein 5)
- THAP11 (THAP domain containing 11)
- TRIM13 (tripartite motif containing 13)

Down-regulated or lower (28):
- AKT1 (AKT serine/threonine kinase 1)
- APOA1 (apolipoprotein A1)
- ARL1 (ARF like GTPase 1)
- ATP9B (ATPase phospholipid transporting 9B)
- BCAR3 (BCAR3 adaptor protein, NSP family member)
- BRD3OS (BRD3 opposite strand)
- CDC16 (cell division cycle 16)
- CDKN2D (cyclin dependent kinase inhibitor 2D)
- CNIH1 (cornichon family member 1)
- CRISP3 (cysteine rich secretory protein 3)
- CRK (CRK proto-oncogene, adaptor protein)
- CYP2C9 (cytochrome P450 family 2 subfamily C member 9)
- DIMT1 (DIM1 rRNA methyltransferase and ribosome maturation factor)
- DMAC2 (distal membrane arm assembly component 2)
- EED (embryonic ectoderm development)
- FOLH1 (folate hydrolase 1)
- GABBR1 (gamma-aminobutyric acid type B receptor subunit 1)
- GPRASP3 (G protein-coupled receptor associated sorting protein family member 3)
- GRN (granulin precursor)
- GUCY1A2 (guanylate cyclase 1 soluble subunit alpha 2)
- IGFBP2 (insulin like growth factor binding protein 2)
- LDAH (lipid droplet associated hydrolase)
- LHCGR (luteinizing hormone/choriogonadotropin receptor)
- MARS1 (methionyl-tRNA synthetase 1)
- PDIA6 (protein disulfide isomerase family A member 6)
- PTPRC (protein tyrosine phosphatase receptor type C)
- RPL39L (ribosomal protein L39 like)
- TGFBR2 (transforming growth factor beta receptor 2)

Gene set: CPC006 HCC515 24H-bibr1532-80.0
